# CRCGN015_MCF10A_48H:N21

Organism: Homo sapiens
Source: Harmonizome dataset Carcinogenome Chemical Perturbation Carcinogenicity Signatures
Set type: small molecule perturbation
Association: gene-small molecule perturbation associations by differential expression of gene following small molecule perturbation
Measurement: gene expression by L1000 assay

DMSO perturbation at 48 h in MCF10A (Carcinogenome)

Increased expression (6):
STK10, HBA1, ST3GAL5, CASP2, KLHL21, GATM

Decreased expression (6):
FOXJ3 S100A8 RELB APIP RBX1 SNX7
